CPC006 NCIH596 6H-perhexiline maleate-10.0
Homo sapiens, Enrichr library LINCS L1000 Chem Pert

Set type: genes differentially expressed after treatment with a drug or compound
Resource: https://clue.io/

Up-regulated or higher (104):
- AAK1 (AP2 associated kinase 1)
- ADH5 (alcohol dehydrogenase 5 (class III), chi polypeptide)
- AKR1C2 (aldo-keto reductase family 1 member C2)
- ALDH7A1 (aldehyde dehydrogenase 7 family member A1)
- AMDHD2 (amidohydrolase domain containing 2)
- AMPH (amphiphysin)
- ANGPTL2 (angiopoietin like 2)
- APIP (APAF1 interacting protein)
- APOC1 (apolipoprotein C1)
- ARHGAP28 (Rho GTPase activating protein 28)
- ARHGAP35 (Rho GTPase activating protein 35)
- ARID1A (AT-rich interaction domain 1A)
- ATG12 (autophagy related 12)
- ATP11A (ATPase phospholipid transporting 11A)
- ATP11B (ATPase phospholipid transporting 11B (putative))
- ATP6V0E1 (ATPase H+ transporting V0 subunit e1)
- ATP6V1D (ATPase H+ transporting V1 subunit D)
- BAHCC1 (BAH domain and coiled-coil containing 1)
- BATF (basic leucine zipper ATF-like transcription factor)
- BCL2L14 (BCL2 like 14)
- BHLHE40 (basic helix-loop-helix family member e40)
- BIRC2 (baculoviral IAP repeat containing 2)
- BTBD3 (BTB domain containing 3)
- C10orf95 (chromosome 10 open reading frame 95)
- C5 (complement C5)
- CA12 (carbonic anhydrase 12)
- CA14 (carbonic anhydrase 14)
- CACYBP (calcyclin binding protein)
- CARMIL1 (capping protein regulator and myosin 1 linker 1)
- CAT (catalase)
- CCDC22 (CCC complex scaffolding subunit CCDC22)
- CCDC81 (coiled-coil domain containing 81)
- CCKAR (cholecystokinin A receptor)
- CCL25 (C-C motif chemokine ligand 25)
- CCR9 (C-C motif chemokine receptor 9)
- CD6 (CD6 molecule)
- CDC20 (cell division cycle 20)
- CDH3 (cadherin 3)
- CEP76 (centrosomal protein 76)
- CHMP3 (charged multivesicular body protein 3)
- CHRDL1 (chordin like 1)
- CHRNG (cholinergic receptor nicotinic gamma subunit)
- CIB2 (calcium and integrin binding family member 2)
- COLGALT2 (collagen beta(1-O)galactosyltransferase 2)
- CRBN (cereblon)
- CROCCP3 (CROCC pseudogene 3)
- DCAF11 (DDB1 and CUL4 associated factor 11)
- DCUN1D2 (defective in cullin neddylation 1 domain containing 2)
- DENR (density regulated re-initiation and release factor)
- DICER1 (dicer 1, ribonuclease III)
- DMPK (DM1 protein kinase)
- DNMT3L (DNA methyltransferase 3 like)
- DNTTIP2 (deoxynucleotidyltransferase terminal interacting protein 2)
- DSG2 (desmoglein 2)
- EHD2 (EH domain containing 2)
- EIF4B (eukaryotic translation initiation factor 4B)
- EN1 (engrailed homeobox 1)
- EP400 (E1A binding protein p400)
- EPHX2 (epoxide hydrolase 2)
- EPOR (erythropoietin receptor)
- ESR1 (estrogen receptor 1)
- FBXL12 (F-box and leucine rich repeat protein 12)
- FSCN1 (fascin actin-bundling protein 1)
- GHRHR (growth hormone releasing hormone receptor)
- GPR12 (G protein-coupled receptor 12)
- GTF2H3 (general transcription factor IIH subunit 3)
- H4C4 (H4 clustered histone 4)
- HEMK1 (HemK methyltransferase 1, mitochondrial release factors N(5)-glutamine)
- HESX1 (HESX homeobox 1)
- HIGD2A (HIG1 hypoxia inducible domain family member 2A)
- HNF4G (hepatocyte nuclear factor 4 gamma)
- HNRNPH2 (heterogeneous nuclear ribonucleoprotein H2)
- HOMER2 (homer scaffold protein 2)
- HSD17B11 (hydroxysteroid 17-beta dehydrogenase 11)
- IL17RC (interleukin 17 receptor C)
- INVS (inversin)
- JPT2 (Jupiter microtubule associated homolog 2)
- JUN (Jun proto-oncogene, AP-1 transcription factor subunit)
- KAZALD1 (Kazal type serine peptidase inhibitor domain 1)
- KHDRBS1 (KH RNA binding domain containing, signal transduction associated 1)
- LMO4 (LIM domain only 4)
- MAP3K7 (mitogen-activated protein kinase kinase kinase 7)
- MNAT1 (MNAT1 component of CDK activating kinase)
- NAXD (NAD(P)HX dehydratase)
- NEU2 (neuraminidase 2)
- NOTCH1 (notch receptor 1)
- NXT1 (nuclear transport factor 2 like export factor 1)
- PHKB (phosphorylase kinase regulatory subunit beta)
- PRKAG2 (protein kinase AMP-activated non-catalytic subunit gamma 2)
- PTK2B (protein tyrosine kinase 2 beta)
- RNF34 (ring finger protein 34)
- RPAIN (RPA interacting protein)
- RPL28 (ribosomal protein L28)
- SASH3 (SAM and SH3 domain containing 3)
- SGF29 (SAGA complex associated factor 29)
- STX1A (syntaxin 1A)
- TLCD3A (TLC domain containing 3A)
- TRIM13 (tripartite motif containing 13)
- UBQLN2 (ubiquilin 2)
- VWA7 (von Willebrand factor A domain containing 7)
- WASHC3 (WASH complex subunit 3)
- WDR26 (WD repeat domain 26)
- XK (X-linked Kx blood group antigen, Kell and VPS13A binding protein)
- ZNF287 (zinc finger protein 287)

Down-regulated or lower (53):
FXYD7, AURKA, ALOX5AP, BEX4, CCL5, CASKIN2, FZD7, ATOSB, DNAH17, LHX1, NR0B2, ASF1B, DAG1, IFT81, PDIA3, ATP4B, EID1, EIF5A, HBB, GNB1L, PCCB, ARHGAP32, DPYD, JUN, PHC1,
NCK2, IL27RA, SCP2, SHTN1, EPS8L1, AXIN1, RAB3GAP1, B9D2, SUZ12, CACNA1I, CYP2A7, PRB1, DGCR8, YIPF1, CLEC7A, TANC2, KCNA3, ACOX1, RAB11FIP2, PPIA, MELK, KAZN, ACTR5, EHMT1, TALDO1,
ID4, DHRS9, NR0B1
